Organism: Homo sapiens
Source: Enrichr library LINCS L1000 Chem Pert Consensus Sigs
Set type: genes differentially expressed after treatment with a drug or compound
Resource: https://maayanlab.cloud/sigcom-lincs/#/Download

Up-regulated or higher (242):
UBE2S, TIPARP, CPT1A, FABP4, ZCCHC2, MCTP1, TIMM22, ZZEF1, MAP3K8, GLUD1, ANKRD28, SLC26A2, LGALS3, SPINK1, MAMLD1, FRZB, ESR1, PCOLCE2, SKP1, UBL3, IFIT2, KLF6, JMJD6, PHYH, PGF,
FASTKD5, TOB1, RET, PCK1, TFF3, SLC16A1, PCDH9, IFI27, MYBPC1, PTTG1, CA2, LRIG1, MSX1, HERC5, PJA1, HLA-DRB1, LMCD1, SUB1, RSRP1, NFKBIA, OAS3, HLA-B, SNRPB, TPD52, PTP4A2,
CDCA4, PDE4B, HP, LDOC1, CNN3, CST3, NXT1, ADH1C, NR1H2, RCAN2, HNRNPL, SELENOP, RASA4, GZMB, PCF11, IFIT1, HLA-A, MXRA5, YTHDF1, CA12, CNOT9, PFKL, CCND1, TSPAN7, MAPK6,
NLRP2, TMPRSS3, SMCHD1, SUV39H1, STX1A, IER3, IRF7, TFF2, SFRP4, AZGP1, ZEB2, SCAND1, CPE, OASL, SMAD7, FABP5, ADO, SCG2, TMEM164, CGRRF1, F2RL1, SYBU, NAA15, SCGB2A1, DDIT4,
PEG10, GBP1, CHERP, RSBN1, OAS2, SERPINB2, GAL, SPRY1, RBM15, CEBPG, SNX6, OLFML2A, ARFIP2, BEX1, SCGB2A2, TSKU, CXCL10, ATP6V0E2, SOX9, CLP1, BHLHE40, TWIST1, CXCL9, CRIP1, XYLT1,
BCL3, APLP2, DNAJC12, TNFAIP6, QDPR, CDA, RABAC1, GATA3, GPR183, SYT11, GOLGA8H, TRIP10, HHEX, GAS1, OAS1, OAT, TSPAN13, ENPP1, ADAMTS5, ATP13A2, KCNE4, ANKRD10, HLA-F, TCERG1, CDH1,
LY6E, CCDC85B, JCHAIN, IFI6, SERPINA6, PHACTR4, MAF, RSAD2, SLC6A8, BMP2, BAG5, THAP11, IFRD2, WEE1, SLC26A3, CGA, RNF128, TENT5A, PROCR, DYRK1A, ADIRF, MT1E, CDKN2A, AKR1C3, IFI44L,
RELB, CBFB, SPEN, SOWAHC, SPRY2, TPX2, TMBIM6, HSD17B2, NCOA6, ABL1, CXCR4, GPM6B, FOXJ3, PDE4DIP, ZFP36L2, POSTN, TAP1, SIRT1, CXCL8, IL1RN, LGALS4, OLFM1, RLF, GCH1, SLC39A14,
FGFR3, STC2, MX1, SCG5, DNTTIP2, TMT1A, MTCL1, ABHD17A, CDC20, JMJD1C, TFF1, NOP2, CPNE1, FKBP1B, TGFBR3, DUSP7, CCL8, TCF4, PPP2R5E, SLC30A1, DUSP6, EREG, AKAP8L, SCGB1D2, KHDC4,
PGAM1, DUSP4, SLC39A6, MFAP5, DDX39A, PRUNE2, ARL6IP1, MX2, GPX2, ASPN, EFNB2, ZNF91, KRT23, DDX21, ID1, ITGA7, PHLPP2

Down-regulated or lower (247):
ACOT13, ACP2, ACTG2, ADRB2, AEBP1, ALDH1A2, ALDH1A3, ALOX5, AMDHD2, AMIGO2, ANXA1, ANXA11, ANXA3, AOC1, APIP, APOC1, APOD, AQP3, ARPC1B, ATOX1, BAG2, BASP1, BPHL, BRIP1, C1QA,
C1QB, C1S, C7, CAMK2N1, CANX, CARMIL1, CAST, CAV2, CBY1, CCL17, CCL18, CCNE2, CD52, CD55, CDC45, CDH16, CEMIP, CENPU, CETN2, CFD, CIRBP, CISH, CITED2, CLCC1, CNN1,
COL1A2, COL6A3, COMT, COTL1, CRIPT, CSRP1, CTSH, CYB5A, CYB5R1, DAB2, DEFA5, DES, DHCR24, DHCR7, DLD, DLK1, DMXL2, DPYSL3, DYNLT1, E2F2, ERGIC2, FABP6, FADS1, FBXO11, FDPS,
FGD6, FHOD3, FILIP1L, FLRT3, FST, FXR1, FXYD2, FZD6, GALE, GALNT11, GGT1, GGTLC1, GM2A, GOLT1B, GPRC5A, GTF2A2, GTPBP8, GYPC, HDDC2, HMGCS1, HMOX1, HSPA1A, HSPA8, IDH2, IFITM3,
IFT38, IL1R1, IPO13, ITGB2, ITK, JAM3, KLK10, KLK6, KPNB1, KRT15, LCN2, LTBP1, MAGEA3, MAGEA6, MAL, MAOB, MAPK1, MAPK1IP1L, MATN2, MEIS2, MMP12, MNS1, MOCS2, MOXD1, MPO,
MRPL40, MRS2, MSMB, MSMO1, MTCH2, NCKAP1L, NDUFB5, NIT2, NMI, NPR1, NQO2, NRP1, NUP85, OARD1, ODC1, OGA, OLR1, ORC3, PALLD, PAPSS2, PCCB, PCM1, PDZK1IP1, PERP, PLCL1,
PRAME, PREPL, PRKAR2B, PSAP, PSIP1, PSMB1, PSPH, PTGDS, PTPN3, QSOX1, RAD51AP1, RDX, RER1, RGS10, RHCG, RMDN1, RNF13, RRAGD, RRM2, RTCA, S100A7, S100A8, S100A9, SC5D, SCD,
SCEL, SCGB1A1, SCNN1A, SCYL3, SEMA3C, SERPINB1, SERPINB4, SFRP1, SH3BP5, SIRT5, SLC12A2, SLC16A4, SLC24A3, SLC31A1, SLC38A6, SLC3A1, SLC7A7, SLCO4C1, SNAP23, SNAPC5, SNCAIP, SOAT1, SOCS1, SOSTDC1, SPA17,
SPON2, SRGN, STAB1, STAMBP, STAR, STAT1, STOM, SVIL, TACSTD2, TARP, TBP, TCF21, TFAP2C, TFDP2, TFPI, TFPI2, TGFA, TGM2, THYN1, TMC6, TMEM14B, TMEM176A, TMEM176B, TMPRSS11D, TNFSF10,
TPD52L1, TPM2, TRIM14, TRIM29, TRIOBP, TSEN2, TSPAN4, TSPYL5, TXNDC9, TYROBP, UBXN4, UCHL5, UCP2, UFD1, UQCRC2, VTCN1, WFDC1, WNT5A, WWC1, WWTR1, ZNF185, ZNF451

Gene list: HG-5-113-01
